CPC003 HA1E 24H-ly 364947-10.0
Homo sapiens, Enrichr library LINCS L1000 Chem Pert

Set type: genes differentially expressed after treatment with a drug or compound
Resource: https://clue.io/

Up-regulated or higher (44):
ADRA1A, AGPAT5, AHCYL2, AICDA, ALDH7A1, APOBEC3A, BAHCC1, CD28, CD44, CFAP68, DBI, DHRS9, DKC1, DPY19L2P2, EIF2B3, FAM149B1, FAM53B, GAL, GET1, GINS3, HGF, IDH3A, IL16, INVS, ITGA4,
KCNK5, KLHL27, MYO1F, NR4A2, P2RY14, PPP6R1, PWP1, RANBP9, TAF4, TDRD3, TWF2, URI1, ZNF10, ZNF783, ZNF787, ZNF79, ZNHIT2, ZNHIT3, ZNHIT6

Down-regulated or lower (86):
CTDSP1, ARHGEF16, DDX27, STAMBP, CPNE6, STIMATE, CTDP1, CCDC59, PXN, DHRS12, DCAF11, CEBPD, ARL4C, F11R, ADARB1, NET1, ANXA11, PRCP, PPP1R14B, NR1H2, ARL4D, FNDC4, NUP62, LCOR, DHX9,
ATF4, NR4A3, APBA1, GDI2, ACSBG1, CDKN2D, TSKU, C11orf71, HBS1L, BBX, TP53BP1, PRKCI, FBXO11, GORASP2, NR3C1, KRT12, NTRK2, ADH5, EIF3M, NOSIP, ASMT, FASTKD1, RRN3, AASS, APOF,
DNAH3, RECK, ALAS1, GGA2, CEP72, KCNJ16, CDC42EP1, SFN, ELOC, ARHGAP35, ADAM18, HNRNPA3, DDX52, AP3D1, ABCB6, CREM, CEP76, GPATCH8, PTK2B, GRM1, PMAIP1, EDN2, AKT1, SLC5A6, CARMIL1,
PAX4, BCLAF1, API5, PPFIBP2, AGA, B9D2, OGFRL1, FAIM, LOXL1, MAPKAPK2, HTRA1
